Organism: Homo sapiens
Source: CM4AI KOLF21J CRISPRi Gene Perturbation Atlas, Harmonizome

Up-regulated genes (224):
NEXN, TRPM8, NOTUM, FKBP3, CCDC27, CES4A, ACOT1, SIX1, RORC, TMEM225B, C20orf144, LVRN, KLHL1, OR56B1, GADL1, LYPD5, EXTL3, C9orf57, CD81, EVPL, SPX, PLXNB2, LYVE1, SPACA9, YWHAQ,
VSTM1, LPIN2, MTMR9, LRRC3C, CHRNA10, FRG2C, NMUR1, NPAP1, ZNF816, STARD6, TBX3, CATSPERZ, LRRC26, RERGL, SLC16A8, CLDN34, SUCLG1, FCER2, ITGB1BP2, KCNJ15, AGBL1, CYP3A5, WNT8B, CCDC17, CAB39,
SPRYD7, HSPB7, COL15A1, TSHB, NARF, LAMB4, NRROS, PGGT1B, EPO, FGF16, SVOP, CTXND1, GRM3, NLRP1, TAGAP, C5AR2, AFAP1, NXPH4, TRIM3, CPHXL, NINJ2, SEPTIN12, FAM186A, GPR33, NDRG1,
SMC6, CACNA1S, ASAH2, OVOL3, DGCR6, GALNT5, F2RL3, DHH, NPIPA9, ELF4, NFE2, ATP2B3, CFAP54, ITGAL, SART1, ARSI, BIRC3, PNMA6F, ELL3, SPDEF, C2orf72, FAM131C, SPINK9, AFF4, SDR16C5,
PLK5, GPR37L1, DERPC, HIC2, RRP8, SNTA1, PSTPIP2, FAM133A, OR10G3, DRICH1, C22orf31, GALNTL5, CD160, ADAT3, IL33, SIDT1, MBOAT4, TMEM52B, TMEM71, CHRNB3, MIA, KCNA7, IZUMO4, GAL3ST2, ELOA2,
GNMT, AZIN2, SELE, LRRC32, SFTPB, HLF, OR2A1, H2AC1, SLC11A1, LPAR5, IL18R1, TCN1, HLA-DRB5, NOL3, LY86, CEBPA, MROH2B, RPP25L, OR52A5, PHLDB2, RSPH10B, PF4V1, ABCA8, APELA, SLC25A34,
AGBL4, STRADA, CDKN2B, ALOXE3, CCDC43, ABCD3, MYO7A, TAF1C, SIGLEC9, ENTPD2, TEX19, SERTM2, DNAH8, PCDHB11, ACAT1, TRPV3, EVPLL, CHST5, GNAT3, MEP1A, IHO1, ARMC12, PCDHGB5, TNNI2, TGM2,
IL7, ARHGAP36, UMODL1, ADAM32, FAM219A, GBP3, DYNAP, VCX, HSD17B10, RNF11, KIF19, CXCL2, HUS1B, OR52N5, CLEC14A, APOB, CD300A, OCM2, KY, MIP, GC, PIWIL1, MAP3K7CL, DPH6, OR1M1,
FABP9, ZNF516, GMCL2, BMX, DUSP29, IL1R1, H2BK1, PCDH20, PABPC4L, SPEGNB, KRAS, DLK2, ZMYM5, NBPF11, SPIN4, CLEC1A, ADGRF5, PDIA4, CD27, S100A1, ARHGEF38, MRPL53, C2CD4D, DCSTAMP

Silenced gene: GPR75
